BTBD19
Homo sapiens, Harmonizome dataset LINCS L1000 CMAP CRISPR Knockout Consensus Signatures

BTB domain containing 19 (NCBI Entrez Gene Database, 149478)

Link: https://ncbi.nlm.nih.gov/gene/149478
Set type: gene perturbation
Association: gene-gene associations by differential expression of gene A following perturbation of gene B
Measurement: gene expression by L1000 assay

Increased expression (249):
HSPB1, SPRED2, ALCAM, CEMIP, ISG20, HS2ST1, EPCAM, NT5E, IFI27, MT1G, COPS7A, XPO7, IGFBP5, SERPINA1, KYNU, MT1X, MT1F, MX2, CAMK2N1, MT1H, IFI44, NEBL, A2M, STEAP1, SATB2,
SPOCK1, PLCB1, FCGBP, ZMAT3, CYP4B1, MX1, PDE8B, BAMBI, CLDN10, PEG3, LMO2, LXN, COG7, LRP4, MSMB, SAT1, MT1HL1, GUCY2C, ITM2C, RNASET2, LGALS9, HERC6, SYT1, AQP3, OAS2,
DAXX, ACTA2, MT2A, MSLN, SNAP25, IFIT1, TXLNA, DNAJC12, PRPS2, SPINT2, KRT19, IFI44L, PLPPR4, PRAME, MUC16, FXYD3, QPCT, RGS10, THBS2, CLDN8, IFI6, SERPINF1, RARRES1, CXADR, GREB1,
C3, RUBCNL, RCAN1, HSD11B2, DOK5, MLF1, ISG15, MMP7, MAGEA3, DLK1, WFDC1, SPARC, MME, SERPINA3, CD9, MEIS1, SLC15A2, VSNL1, CCL20, AK4, SCNN1A, ROBO1, IL1R1, ELF3, TFPI,
HOMER1, IFI16, OAS3, PCLO, MAOA, USP18, EMX2, LY75, SYT17, PTPRO, GPRC5A, STC1, EYA2, MEN1, FOLR1, PCP4, IFIT3, SLC25A12, KCNJ16, CREB3L1, OAS1, CXCL1, SCN3A, MBOAT7, SERPINA5,
NPTXR, GAD1, CTSH, CXCL8, PSMB8, SH3GLB1, MYO1C, TRIM22, TNFSF10, NCALD, KRT15, PCSK1N, KCNN4, CCK, MAN1A1, DNAJC6, CMAHP, NEDD9, PRSS21, PLPP3, ALDH5A1, HEY1, EDN3, ARHGEF3, RSAD2,
NQO1, MT1E, RNF128, PRKCA, ETHE1, RGS4, LMCD1, FAR2, WIF1, DPEP1, BCL2A1, ANKRD6, ZBTB16, SP100, MMP12, LGALS3BP, GPNMB, CXCL12, SMYD2, TAP1, IFIH1, BIK, CCN2, TARBP1, F3,
RBBP4, GPX2, NPAS2, SEZ6L2, IL10RB, PADI2, MRPL40, CLIC1, DHRS2, EIF3I, KRT7, LZTS3, RFTN1, DIPK1A, SSX2IP, CXCL3, CTBS, ERAP2, RMND1, CHST7, TMEM59, CLIC5, CORO1A, HMGA1, EHF,
CTSB, ATP6V1B1, COL6A3, PTPRN2, TCIM, SCN3B, EIF5A, AKAP12, AHCY, OXTR, EPS8, LIMS1, PDP1, REL, GALNT12, PSMB9, STATH, RTP4, TNNT1, EIF2S3, KRT8, SPATS2L, ANTXR1, SPATA2L, SLC24A3,
MYBPC1, TSPAN7, FAM107A, WFDC2, ZNF652, HIVEP2, LETMD1, TNFAIP3, JAK2, CTNNB1, MUC5B, SLC44A4, AZIN1, SCGB2A1, LAMP3, CDKN1A, GSTO1, PIK3IP1, SRPX2, PARM1, WNT5A, LY86, STON1, LZTFL1

Decreased expression (250):
PRDX2, PLAAT3, ADO, IMPA2, CHAC1, CDC20, FIS1, GPX3, SOX11, CPB1, NUDT9, CDA, MFAP2, LSM5, CRYAB, S100A12, AKR1B10, CRCT1, G0S2, PLBD1, SIRT3, RPS4Y1, DNAJA3, ELANE, KRT14,
SKIC2, KRT16, GSTA4, ELN, DSG1, TMSB15A, TMEM259, SFRP1, TGFB1, EXOSC10, TMEM45A, AUTS2, AZGP1, RCAN2, SPRR1A, SPRR1B, REEP1, CHI3L1, TACC3, ACTC1, RXRA, ITPR3, AKR7A3, CEBPA, SFN,
ZBTB20, RHOD, EGR2, DSC1, STK10, EIF4G1, NSD2, CEACAM6, SPRR2B, MMP2, AMOTL2, TFF2, EREG, AGT, PMM2, AKAP8, KRT1, GLS, ANXA3, BST2, AURKB, MAP7, LTF, GNA11, TAGLN,
MAPKBP1, HSPB8, HNRNPH3, CDO1, NXN, PAFAH1B1, POLR2B, SLC29A1, MAN2C1, CCNL2, PLCXD1, SRM, GRB14, PLIN1, GATM, SLTM, FABP5, CTSG, FXYD1, GSTT1, EIF4G3, PLEKHM1, HNRNPM, TCF7L1, REC8,
GAL, TECR, HMGB2, RCOR1, VPS72, MET, HK1, USP48, RUFY3, ADD1, HAUS3, TNFRSF25, COL4A3, ABCB4, FAM120A, CLCA2, IVL, AP3D1, TUBA4A, RESF1, CAV1, GZMA, FGFR1, PRC1, LGR4,
PILRB, SLC38A1, DAPK1, NADK, YME1L1, EPB41L3, FSTL1, HNRNPR, SEC16A, KLF13, ADIPOQ, DVL1, H2AX, C6, ALDH1A1, TCERG1, PAN2, PCSK6, USP47, CD36, LUC7L3, CDK11A, PBX3, EIF3B, LCP1,
ZZEF1, ALDH2, MAEA, POLR2L, GRWD1, ARG1, NKTR, SLC75A1, TARDBP, CREB1, CALML3, ABHD17A, TK1, GSTM3, PPP1R1A, MRPL20, C4BPA, MCM3, NR4A2, TMEM165, UBE4B, PAXIP1, DDX39A, STK38, SPDL1,
LPCAT1, IQGAP2, WWC3, CUL1, MTA1, THAP9-AS1, KRT75, CAVIN1, TTR, KIF1B, SEPTIN10, CDV3, TENT4A, NFATC3, EHHADH, ID1, YTHDC1, CAMP, GRK5, ODC1, ACACB, DOCK9, PHACTR2, CBX1, LIMA1,
RNF4, SERPINB4, PDZK1, PAX6, SMAD7, RASL12, RASGRP2, BSG, PGD, NES, SIK3, CALCA, ANXA4, MALL, ARPC1A, S100A9, ADGRG2, CYP2C8, SKP2, GRSF1, MPZ, ECHDC3, DSG3, STC2, EFS,
HNRNPA2B1, FUS, PAPOLA, CGA, MSL2, SMCHD1, SLC38A4, IL36RN, GNB1, HOXC6, IL2RB, ANP32E, NHERF1, RHOA, AKR7A2, MYH10, PTBP1, MTCL1, SH3BGRL3, TALDO1, MCOLN1, SC5D, MBL2, FBXL5, SERPINB3
